# ITPRIP

Organism: Homo sapiens
Source: Harmonizome dataset CM4AI KOLF21J CRISPRi Gene Perturbation Atlas
Set type: gene perturbation
Association: gene-gene perturbation associations by differential expression of gene A following perturbation of gene B
Measurement: gene expression by RNA-seq

inositol 1,4,5-trisphosphate receptor interacting protein. This gene encodes a membrane-associated protein that binds the inositol 1,4,5-trisphosphate receptor (ITPR). The encoded protein enhances the sensitivity of ITPR to intracellular calcium signaling. Alternative splicing results in multiple transcript variants. [provided by RefSeq, Dec 2012] (NCBI Entrez Gene Database, 85450)

Increased expression (239):
MYOC, CIITA, PSMA8, KLK7, ZNF99, EPO, TLR6, PCDH19, AQP8, WDR93, PLEK2, TMEM212, VWA7, GET4, OR2F1, HES7, GCM1, RSPH10B, CIROZ, ZGPAT, SCG2, ERMN, ZMYND15, NUDT18, CCDC83,
DHRS9, TSHZ1, C10orf105, C5AR2, MS4A15, ABCA12, GPR68, GJC2, TEX13B, BTN1A1, THAP9, TRIM10, ANKRD22, SLC16A11, AKR1C2, SPINK4, TRIM15, ADRB2, OR1A1, ZNF662, TRIM73, ABCG5, ACTL7A, KIF2B, CLEC14A,
GNAL, ZBTB42, KRT78, ATOH7, PECAM1, SHCBP1L, LRRC56, NDST4, FOXA2, OSGIN1, DDN, GJB3, HBA1, SLC15A5, RSPO3, TAS2R13, CIMIP4, MYL10, LY6K, IMPG1, SELL, KHDC1L, F5, GATA3, LTF,
DHH, TTR, PROX2, TFF1, LY6S, ERLN, LRRC8C-DT, GLYATL1B, GSTT4, PLPP4, ALPG, OR10H5, ABCC11, WNT9B, FRK, ARHGAP15, ACTL8, SCARA5, FER1L6, TPBGL, PLEKHG7, CD96, LILRA6, FGF21, NR1H4,
PTPRQ, PTPRH, PCDHB11, PGA5, MTMR11, CCR4, EXOC3L4, GJD2, SIM2, SLC22A25, OLAH, WNT11, KNG1, AIRE, CARNS1, CSF2RA, EDN3, EFCAB3, BTNL8, CRYBB2, EMX2, WFDC8, CALHM3, TMEM204, GAGE10,
KCNK4, KCNK3, DDX1, EPX, NUTM2F, BATF2, MAGEB17, SMIM22, PHOSPHO1, COL28A1, ACOX2, C11orf16, SPATA3, TREH, GPR61, LYPD5, GPC2, LGALS14, ADAM18, EOMES, DRC1, ZPBP, UPK1A, PDCD1LG2, HTR1B,
ANKS4B, POU2AF1, C22orf42, PCDHGA4, PCDHGA3, SERPINA5, ISLR, DSC1, COMP, HRCT1, CFI, ISLR2, RNF39, SERPINC1, SLC22A6, LOC102724877, NFE2, TAS2R42, DBH, NR4A3, KRTAP5-2, MNX1, CLCNKA, OVCH1, HLA-DPA1,
PATE2, FGF17, OR11G2, TMEM185B, CALN1, C19orf47, NUCLEOLIN, EMILIN3, HABP4, TRIM7, YEATS2, GTPBP2, PTBP1, PIAS1, CLHC1, FN3KRP, DLGAP3, CLTC, NBR1, RGL4, ASS1, NIPSNAP1, SNAP25, NOL6, ARL1,
IGSF11, VPS13C, CTDSP1, CARS1, METTL22, MXRA8, HMGN2, SUDS3, SDF4, COLGALT1, NVL, SOX9, ZNF664, PRORP, SNW1, TLR2, RP2, TFAP4, GNRH1, SRFBP1, APMAP, CCDC88B, PES1, CYP7B1, IL10RB,
SEMA4G, BRI3, TTC23L, VPS8, PKN2, PREX1, ZFR2, ATRIP, GBE1, TMEM184B, AP1B1, NRG2, LETMD1, GNAS

Decreased expression (129):
NAP1L3, CHRNA7, CGREF1, MBLAC2, RAB3IL1, LYPD1, NECAP2, KLK13, ZDHHC14, RELT, KRABD5, SSC4D, METTL1, ITGA2B, SOX10, TRMT10A, LXN, TSC22D3, KCNJ11, ARMC5, WBP2NL, AP4S1, BKGD, SKIC8, TNFSF4,
BRINP2, GRM2, ZNF804B, UPP2, FAM229A, SLC16A8, ARHGEF26, NEU4, CDKN2D, UBE2L5, FMO2, KLB, PROC, SMC2, HAL, SPAG4, RBM44, TUBA3D, MYT1L, ENPP6, FAM167B, NXPH3, DGAT2L6, DUSP15, SMIM43,
LPO, MYH7B, INSL3, RAD51AP2, CATIP, COL17A1, TTC29, ARHGAP40, IL11, PSKH2, OR4D1, CYP2F1, MIEF2, APOH, B4GALNT1, CTNNA2, HBS1L, ABCB10, MIA2, SYT7, PIK3CA, MYLK, CD247, KCNA3, ARG1,
TYW5, ARC, GPHN, NICN1, PCDHGA6, HHLA1, SPESP1, GPC6, WDR54, FGFR1OP2, FBXL18, GRK5, ARHGAP10, IGSF21, P3H2, FAM222B, MAN2A2, PARVB, DOK4, SOCS2, WDR1, TMEM63A, SRP68, MBTPS1, RFTN1,
TASOR, MAP1LC3B2, LEAP2, TMEM102, CHST1, DCDC2B, ACADM, ARHGEF25, RAB24, MTMR10, H2BC13, ARHGEF6, RGPD6, MAGEE1, CHST13, BIN3, TDRD3, ACP6, LMCD1, LRRC26, METTL9, TMEM221, BTBD8, GTF2IRD2B, WDR55,
PSMB2, ZBED3, SGTA, SNTA1
